Interactome Functionally Cooperate Drive GSE117407 2
Homo sapiens, Enrichr library RNAseq Automatic GEO Signatures Human

Study: GSE117407
Set type: genes differentially expressed between conditions of a GEO RNA-seq study

Up-regulated or higher (250):
PRPF8, ENDOU, TGM1, CAD, DAXX, AMOTL2, ZC3H10, TMPRSS15, RPL7P57, EBF2, TNNC1, SURF1, PCDHB2, GJD4, SERPINF1, GCN1, OR2B6, CLU, KCND1, CTDP1, FAM86C2P, KRABD2, DPYSL5, COMMD3-BMI1, GADD45B,
ZDHHC8BP, TNS3, CKB, CLK2, FGF11, DSCR4, CTD-2510F5.6, MXRA8, PPIH, ADAMTS9, HES6, LASP1, NBPF5P, GAGE1, PTPRR, PIGT, PSMC4, PLAAT4, SH2D4A, DEPP1, ALDH3B1, SEPTIN14P19, RANP1, GPS2, MATN2,
CPVL, CA9, TREH, BTN2A2, NXN, NID1, DHCR7, CNTNAP1, AHNAK2, FBXO10, SLX1B, FYN, HOXB13, BCOR, COL12A1, MED12, PDGFRB, TUT1, PSME2, PFDN1, TMSB10, MAGEA11, HSPB7, TUFT1, VSIR,
PIANP, NPPB, FEZF1, CHCHD3, EME1, RNF2P1, UBAP2L, GRK5, ZNF511, CSTF2, EFHD1, NOMO1, OLFML2A, DCAKD, PCDHB8, AOAH, HLX, PCDHB3, BAMBI, SPON2, KLRC2, LSM12P1, SOX15, TXNIP, STARD13,
C4A, RP11-529K1.3, LDLR, MPI, ELF3, HBE1, SPANXB1, OAS3, ADM, IQGAP3, KAZALD1, CARD16, ITGB1P1, SLC23A1, ABCB6, RP11-949J7.8, SEC14L4, DOCK3, METTL13, PCBP2P1, DHRS3, CNTNAP4, VAMP1, NRL, TMPRSS5,
DDIT3, SERPINH1, PDLIM1, RP1-186E20.1, ABHD4, ADGRF3, RTN1, MCM3AP, TPM3P6, ANKS1A, TGIF2-RAB5IF, SYT12, ME3, TUBA1C, RP11-244E17.1, PYROXD2, SUPT6H, DPH2, CRISPLD2, POLR1A, FOXR2, AFAP1, ATP8B4, MTOR, PTPRH,
SLC29A2, ETS2, MRC1, DZIP1L, SSR2, RP4-614O4.11, MEI1, UPB1, RPN2, PCDHGB3, MACROH2A2, PDCD11, SEMA4G, MAGEB17, GPRC5B, TSSK6, EGFL8, DUSP8, TRO, SPTAN1, TP53TG3C, CHD8, DPF3, ERVK3-1, MAP4,
GFRA1, MAP1A, EBNA1BP2, H1-6, CIDECP1, LRSAM1, STAT2, HSPA1A, PCDHB11, URB1, CAPSL, ULK4P1, RP11-474G23.1, ANKZF1, NACA4P, TMPRSS3, RP11-613M10.8, P3H1, FADS6, PKIB, NETO1, URAHP, NARF, DDX19B, ANXA3,
ASXL1, AP000275.65, SENP3-EIF4A1, GRPR, TMEM179B, SPANXC, RAMACL, MRPL40, RP11-544M22.13, HOATZ, SPTBN1, FBXW8, PPP1R3A, IRF9, OST4, GAB2, BCL6, SIPA1L2, LRG1, SPATA21, SF3B2, MMP19, GTF3C1, RP11-564P9.1, RSPH9,
MOV10, MYH9, MALRD1, CLDN14, ENO1P4, GBF1, HGF, ZNF875, RHOB, PXDNL, NOMO2, BBOX1, TRAPPC4, CNGB1, DDX27, CGN, AP1M2, GSTM4, ACIN1, POTEC, FOS, FLNB, ESYT1, PKIG, OR5H5P

Down-regulated or lower (250):
ABI3BP, AC004076.7, AC005517.3, AC006509.7, AC008522.1, AC018804.6, AC026248.1, AC131263.1, AC136289.1, ADAM21, ADH4, AGMAT, AK4P3, AK5, AL135787.1, AL513523.1, AL513523.2, ALG10B, AMIGO2, ANKRD29, ANKRD36BP2, ANTXR2, ANXA10, AP000662.9, AP002962.1,
ARHGAP15, ASNS, ATP10B, B3GALT1, B4GALT6, BEND4, BORCS7, C1GALT1P1, C3orf80, C8orf44-SGK3, CAMK4, CAPN3, CATSPERT, CCDC191, CCT4, CCT7, CD59, CDC27P1, CDH23, CDH7, CDRT4, CHIC1, CHSY3, CKMT1A, CLMP,
CMAS, COL21A1, COL6A6, CTD-3092A11.1, CYP2C9, DCAF4L1, DCBLD2, DGKG, DGKI, DIP2C-AS1, DKK1, DMKN, DRP2, DSP, DUSP6, EDEM1, EDNRA, EFCAB13, EIF4G3, EIF5A2, ELK3, ELL2, EMBP1, ENDOD1, EPAS1,
EREG, ESRP1, ETFBKMT, ETV5, FAM110D, FAM81A, FBXL21P, FGF2, FOXC2, GAGE12F, GAGE12G, GBP4, GCNT4, GJD2, GLO1, GMNC, GOLGA8G, GOLGA8N, GPAT3, GRAMD2B, GUCY1A2, HAS2, HAVCR2, HHIP, HLA-DQA1,
HMGA2, HS6ST2, HTR2A, IL12RB2, INPP5D, INSYN2A, ITGA2, ITGA6, JMY, KCNAB1, KHDRBS3, KLB, KLHL31, KRR1P1, LAMP3, LANCL3, LCN15, LDHAP2, LHFPL2, LILRA5, LINC00933, LNPEP, LOX, LRP1B, LRRC74B,
MAGEA1, MAP7, MAT1A, MATN3, MFAP3L, MMP28, MMP3, MUC20, MYH14, MYLK4, MYO5C, MYSM1, NAALAD2, NAALADL2, NAP1L6P, NEUROG2, NF1P4, NKX2-1, NMNAT2, NOL4, NOVA1, NPTX1, NT5E, NTN1, NTNG1,
NUDT16L2P, NUDT3, NXNL2, OMG, PCDHA3, PCDHB5, PCGF5, PERP, PGAP1, PHLDA1, PLGLB1, PLXNA4, POTEG, POTEI, PPFIBP2, PPP2R2A, PPP2R2C, PTH2R, PURB, PYGL, RAB11FIP1P1, RAET1E, RASGRP1, RASSF9, RCHY1,
RGS4, RNF152, ROBO2, RP11-1319K7.1, RP11-153M7.3, RP11-195E2.2, RP11-235E17.2, RP11-241F15.3, RP11-255H23.2, RP11-723O4.6, RP11-795F19.5, RPL22L1, RPL24, RPL34, RPL35A, RPL38, RPL5, RPL7, RPL7L1, RPL7P9, RPL9, RPL9P8, RPS24, RPS3AP5, RPS4XP5,
RPS6KA6, RPSAP52, SBK1, SCN3A, SCN7A, SLC14A2, SLC16A14, SLC18A2, SLC20A1, SLC22A3, SLC25A52, SLC51A, SMAD5, SOCS5P4, SPAG17, SPTLC2, SRP72P2, SRPX, ST8SIA2, STIMATE-MUSTN1, SUCNR1, SYCP2, SYT14, TACR2, TAL1,
TAS2R20, TAS2R64P, TBR1, TDRP, THSD7A, TLR4, TMEM17, TMEM253, TPTE2P1, TSPAN13, TTC6, ULK4P2, VAT1L, VEPH1, WT1, XAF1, XKR9, XXBAC-B562F10.11, YPEL1, YY2, ZC3H11D, ZNF233, ZNF286B, ZNF37A, ZNF969P
